ARL5C
Homo sapiens, Harmonizome dataset LINCS L1000 CMAP CRISPR Knockout Consensus Signatures

ADP ribosylation factor like GTPase 5C (NCBI Entrez Gene Database, 390790)

Link: https://ncbi.nlm.nih.gov/gene/390790
Set type: gene perturbation
Association: gene-gene associations by differential expression of gene A following perturbation of gene B
Measurement: gene expression by L1000 assay

Increased expression (249):
LGALS4, BMP4, MAP7, TPD52, H1-2, PLOD2, TDO2, CD163, EIF4G1, FABP1, CLEC2B, PCK1, CEACAM6, ACKR3, ZNF395, TIMM22, LSM5, GATA6, PPP3CA, ADM, EFNA1, PRKACB, PCP4, NBPF10, F2RL1,
H2AC6, EIF5B, SLC38A1, CD55, VCAM1, PLAAT3, ARPP19, PBLD, WASL, MAGEA3, COCH, HSPA1A, CXCL13, BBX, MAF, H2BC5, MAN2A1, GRB14, PLA2G2A, CXCL11, ZNF281, GPRC5A, AKR1B10, ITPRID2, ARNT2,
SLC35D1, SLC3A1, HSPA2, CA2, CXCL10, WSB1, OLFM4, RCAN2, ADAMDEC1, ANKRD12, HAUS3, IGF2BP3, LRRFIP1, CAMK2N1, RIDA, CDH17, WASHC4, MARCO, HSPA6, HS2ST1, UAP1, GSTA1, ABHD3, PPIG, SH3BGRL,
CPS1, CHEK2, CASP2, FBXO11, TMEM176B, AMIGO2, CD40, CD14, ERGIC2, KLF13, ESF1, ALDH3A2, PAX5, ENPP4, CFTR, H2BC12, SPOCK1, CXCR4, FN1, MGP, SOX9, GREM1, NVL, REG1A, NUDT9,
ANXA3, UGT2B17, SNX13, PRAME, CLU, RIN2, BLNK, UGT2B15, GUCY1A1, CCND1, CCL8, THOC2, ZNF654, MUC2, HSPE1, CLCA1, MYO6, RAPGEF5, GRK5, CRP, TOX3, FTH1, SLC6A8, FOXO1, NUP58,
TDP2, SERPINA7, CHPT1, ARMCX3, OSBPL8, VSIG4, EFEMP1, SLC26A3, CYBB, ABCA8, CXCL14, RAB40B, CYP1B1, GALC, HHEX, MIR22HG, GCLC, CCDC88A, MICAL2, DNAJA3, HK2, TPD52L1, QDPR, UGT2A3, EPB41L4B,
CNPY3, LUZP1, H2BC9, SIKE1, H2AC8, QKI, FOXF1, MEP1A, ACSM3, SLC39A8, LAMB1, OTC, DNMBP, CLCN4, PDPK1, BRD2, SKIC2, ARPP21, SCAF4, CYP2C8, SAP30, KRT20, YBX3, ALDH8A1, CCR1,
ANKRD11, CST1, SIK1, MAOA, IPO13, ARL6IP5, SLC12A2, C1QB, ABAT, SDCBP, GPR37, SPINK1, CNIH4, MRPL13, PRSS23, RNASE1, H2AZ2, TMEM176A, ANXA13, SLC31A2, BPHL, CKS2, FDX1, RNF5, S100A10,
SCRG1, PKP2, NAA15, PCSK6, PRR15L, TWF1, MAPK1, FAM13A, ALDH1A1, PTS, SNAP29, PDHX, CHN2, STAB1, PLN, CHD4, NAMPT, TMEM70, CXCL9, SLCO4A1, DDIT3, CHST15, CCNI, BAZ2B, CYP3A7,
FNDC3B, SLCO3A1, IFI6, CCND2, H1-4, PTP4A1, MINK1, HSPH1, UBE2W, SLC7A7, CFD, WTAP, MAGEA12, FBN2, TPP2, HSP90AA1, HNRNPL, CELF1, USPL1, COBLL1, GADD45A, CDA, ZG16, ADAM9

Decreased expression (250):
SPRED2, ID4, PTN, XPO7, FABP7, ARID4A, CXCL12, MUC16, TRIB2, OXTR, PRMT1, CHAC1, BHLHE41, TCTA, FMO2, KRT7, PDLIM2, CLEC11A, CDH2, WFDC2, FIS1, ADAMTS1, EEF1A2, PODXL, CEBPA,
GPX1, BEX1, FOLR1, ASRGL1, UBE2S, GYPC, CD200, GSTP1, ARPC1B, SPRY2, SPRY4, CAPNS1, SMARCD2, SPRY1, PITPNC1, PCSK1N, HPGD, LDB2, EMX2, EYA2, SFRP1, DENND2B, SNAP25, COL6A3, PLIN3,
FKBP10, TFAP2C, TYRP1, EPRS1, SCGB2A1, DHRS2, BAX, SOX17, ZNF264, STEAP1, ANXA6, TXLNA, ZMAT3, PDGFRA, PLPP3, ETV5, CDH1, TCEAL9, ZDHHC6, ALDH1A2, CCNG1, RETREG3, COQ8A, MLPH, DHCR24,
CEMIP, RIPOR2, LGALS3BP, TMOD1, COG7, EGR3, CMTM6, MSLN, ASCL1, HOPX, TFPT, RFC2, DDX11, ECHDC2, GPC3, LIG1, BEX3, IMPDH2, AKAP12, TMED9, GRAMD2B, RBM3, HIP1, IL10RB, ERP29,
ACTA2, LPXN, ESR1, SYNE3, PRRX1, HSPB1, ALDH3B2, NQO1, SRPX, EIF4EBP1, RAB3B, SLC7A11, MEIS1, TWF2, NCALD, RPS6KA1, EIF3I, TRIM28, HLA-B, CAPG, SMYD2, IRX5, ITGBL1, TRIP10, MOXD1,
NFKB2, ADCY3, IFRD2, RNASET2, NR2F1, EMP2, SPON1, FAM107A, PSCA, TNS1, TADA2A, AKR1B1, KLK8, S100A7, PRR7, WNT5A, CDH3, PKM, CX3CL1, RPS6KA2, H1-10, CLDN10, FGFR1, RSL1D1, RMND1,
ERAP2, MAB21L1, PTGES, PRR5, SEMA4C, AP2M1, PHLDA1, PAMR1, CREB3L1, MED6, EMP1, NPTXR, MXRA7, NHP2, TMEM160, QPRT, SLC1A5, SORD, NDRG2, FGF2, OLFML3, BIRC5, DLST, KCNJ16, CDC42EP4,
RNF144A, YIPF5, KRT15, ATP6V1B2, MAST4, CCNF, SEMA3C, B3GALNT1, MGLL, SLC7A1, IGFBP4, OGN, NCAPD3, ABHD11, IER2, GPX7, HDAC1, SMCO4, GABRP, FBLN5, PLAT, SHCBP1, CRK, PDAP1, TRAPPC12,
SERPINB4, ELK3, KLK7, ZNF652, HEY1, EPAS1, HAS2, TYRO3, ETFB, COMMD4, SLC25A37, DIRAS3, RPP14, HOOK2, BTK, DALRD3, MYBL2, MARCKS, HIVEP2, CHODL, SLPI, NPM1, FHL1, MME, RNASEH2A,
ERGIC3, PI3, ARPC3, ZKSCAN1, ADAM12, TEX264, ACAD8, EVL, SPINK5, BCL6, MALT1, PSAT1, RBBP4, TM4SF1, CHRDL1, PTPRN2, ALCAM, LMCD1, SORBS2, BCL2L1, ISLR, UQCRC1, FXYD6, DUSP2, TRIP6
